MKNK2 knockdown 96h A549
Homo sapiens, Enrichr library L1000 Kinase and GPCR Perturbations

Set type: genes differentially expressed after knockdown, knockout, mutation or overexpression of the named gene
Resource: https://clue.io/

Up-regulated or higher (300):
AAR2, ABCA4, ABCA6, ABCC1, ABO, ACE, ADAM15, ADAMTS13, ADCY9, ADGRB1, AGBL5, AKAP13, AKAP17A, ANAPC2, ANGPT4, ANKRD1, ANO1, ANXA2P1, APBB3, APC2, APCS, APEH, ARHGEF10L, ARSD, ASMTL-AS1,
ATP6V0E1, BAG6, BBS1, BCL2, BFSP2, BMP6, BMPR2, BRSK2, C22orf31, CA5BP1, CABP5, CACFD1, CALD1, CAMSAP1, CBARP, CBX8, CCDC40, CD86, CDC16, CDYL, CELF1, CEP350, CERS4, CHRND, CHST8,
CLEC16A, CNNM2, COL10A1, COL18A1, COLQ, COQ8A, CPNE1, CROCC, CSNK1D, CSNK1G1, CUEDC1, CXCR5, CYBC1, DDX51, DEF6, DGKG, DLX4, DPYSL4, DRD4, DUT, DUX4L8, DYRK1B, DYSF, EEA1, EI24,
EML3, ETV2, EXOC5, F2R, F2RL2, FAAP100, FABP3, FAM114A1, FH, FKBP2, FKBP6, FLII, FNBP1L, FOLH1, FOXB1, FOXP3, FRMPD1, FSCN2, FUBP1, FYCO1, GBP2, GC, GDF11, GDF15, GFRA3,
GGTLC2, GNA13, GOLGB1, GPR45, GSDME, GSG1, H2AC15, H2BC11, H2BC6, H3-4, HAB1, HCN2, HDAC6, HEXA, HIC1, HLA-DRB4, HLA-G, HMOX2, HOXA7, HPS6, HSD17B1, HTRA2, HYAL4, IDUA, IFNB1,
IFT20, IGF2R, IKBKB, IVD, IZUMO4, JAK2, JMJD7, KANSL3, KCNA10, KCNF1, KCNG1, KCNG2, KCNIP2, KCNJ13, KCNQ4, KIAA0319L, KIF25, KIF3B, KLHL29, KRT19P2, KRT35, KRT8P12, LIMK2, LOC79999, LOXL2,
LPCAT3, LRFN3, LRRC42, MAD2L1BP, MAP4, MAPK11, MBL1P, MCM3AP, MCPH1, MEF2D, MLST8, MMADHC, MMP11, MOCS3, MPST, MRPL16, MRTFA, MST1, MTUS2, MUC6, MVK, MYCNOS, MYH13, MYH9, MYL5,
MYRF, MZF1, N4BP2L2-IT2, NAB2, NAP1L4, NAT8B, NCF4, NDFIP1, NDST1, NDUFA2, NECTIN2, NEU2, NINJ1, NPAS1, NPHS1, NTN3, NTRK1, OBSL1, ODF1, ONECUT1, OR10C1, P3H3, PAWR, PCDHA5, PCNX2,
PDCD1, PDCD6, PICK1, PIGQ, PITPNA, PKLR, PKNOX1, PLEKHA6, PLXNA2, PLXNB3, PNPLA2, POFUT2, POU2F1, PPARD, PPWD1, PRKCG, PRX, PSEN1, PTMS, PTPN21, QKI, QTGAL, R3HCC1, RASSF4, RAX,
RBL2, RFX2, RHOBTB2, RNF19A, RP2, RPS9, RRP12, RTN1, S1PR2, SEPTIN6, SEPTIN9, SERHL2, SERPINA4, SFI1, SGSH, SH2B1, SHH, SLC12A3, SLC12A4, SLC13A2, SLC22A7, SLC26A1, SLC49A3, SLC6A11, SMYD3,
SPIN1, SREBF2, SRP14, SSTR2, ST8SIA3, STAU2, STIMATE, STS, SUPT7L, SYMPK, TAOK2, TBCD, TGFB2, TKFC, TLR4, TMEM53, TMEM8B, TMSB10, TNKS, TOP3A, TPPP3, TRAPPC2, TRBC2, TRIO, TSPO2,
TTLL12, TTLL5, TUBGCP2, TUT1, TXNIP, UBE2G1, UCP1, USP34, VAV2, VAX2, VPS53, XKR8, XPNPEP3, ZBTB22, ZBTB40, ZFAND3, ZFHX2, ZFP36L1, ZNF136, ZNF205, ZNF710, ZNF79, ZNRF4, ZSCAN2, ZYX

Down-regulated or lower (300):
ABCD2, ABHD6, ABI2, ACADL, ACADVL, ACRV1, ADAM2, ADAM20, ADCY10, AGO3, AKIRIN2-AS1, ALKBH4, ANXA11, ANXA2, ARAP1, ARPC3, B4GALNT1, BCAP29, BOK, BORA, BPY2, BRCC3, BSN, C10orf88, C13ORF41,
C1orf159, CACTIN, CACYBP, CALCA, CAMKK2, CASP8AP2, CBL, CBLB, CBX5, CCDC57, CCDC85B, CCHCR1, CCN2, CCN6, CCR2, CCT5, CD226, CD320, CDC25C, CDK1, CDK5, CDKN2C, CENPM, CENPS, CEP192,
CEP97, CIITA, CLEC2D, CLEC4M, CNOT1, CNPY4, CNTRL, COQ3, CORO7, CORT, CSPP1, CTDNEP1, CTSL, CUL2, CWF19L1, CYB5B, CYLC1, DDR1-DT, DDX47, DERA, DLG4, DLK2, DNA2, DONSON, DUS4L,
EEF1A2, EFHC2, EIF1AY, EIF2B3, EIF2S2, ELK4, ELP4, ENDOU, ENTPD6, ETS1, EWSR1, EXOSC2, FAM168A, FAM204A, FAM66D, FIS1, FLT3LG, GABRA6, GABRE, GEMIN2, GINS3, GJA1, GLE1, GMEB1, GP6,
GSK3A, GSTM1, GSTM2, GTF2H1, GYG1, HHLA2, HIF3A, HK2, HNF1B, HNRNPM, HNRNPUL2, HPCAL4, HPRT1, HSPA9, HTR1E, HTR1F, HTR6, ICA1, IDH1, IKBKG, IL22, IMPDH2, IMPG2, INTS7, KARS1,
KAT8, KCMF1, KDM1A, KDM4A, KHDRBS1, KIR2DL5A, KIR2DS5, KLHL7, KLRD1, KRT37, KRT8, KRT81, LILRB2, LOC100127972, LOC100499177, LSM12, LTB, LTK, MAP6D1, MATK, MAZ, MBNL2, MCM10, MED27, MED8,
MEOX2, MEPE, MET, METTL5, MKKS, MRM1, MRPS10, MSH2, MSL2, MSTN, MTO1, NAA16, NABP1, NARS1, NCAPH, NDUFA9, NIPBL, NKX3-1, NOL4, NPTX2, NR2F6, NRF1, NTSR1, NUCKS1, NUP107,
ORC5, OSGIN2, PACSIN2, PAIP2B, PAK4, PAOX, PAX9, PDZRN3, PEG10, PFDN1, PFN1, PHOX2B, PNO1, POLA2, POLH, POU6F1, PPP2R5A, PPP3CB, PPRC1, PRKY, PRORP, PRRC2B, PSMA2, PSMD5, PSMG2,
PTGES2, PTPRJ, PXMP4, RAD51AP1, RAN, RBM12B, RCE1, RECQL5, RFC4, RFC5, RFPL2, RGCC, RINT1, RND3, RPL41, RPN1, RPS2, RPS21, RRAGB, RRP15, S100A6, S100G, SC5D, SCGB1D2, SCGB2A1,
SCIN, SDC1, SDHA, SEC22A, SERGEF, SERPINB4, SETD6, SKIL, SLC27A5, SLC38A1, SLC7A5, SLITRK5, SNAP91, SNRPA1, SP100, SPTBN2, SRC, SRRM1, SRSF1, SSX1, STOML2, SULT1E1, SUZ12P1, SYT5, TAAR3P,
TAF1A, TARDBP, TBX4, TBXT, TCEAL1, TDRD3, TIMM17A, TIMP1, TLE4, TMEM135, TMEM186, TMPRSS11D, TNIP3, TNPO2, TP63, TPD52L1, TRAF2, TRAV8-3, TRGV5, TRIM21, TRPV2, TTC27, TTC33, TTLL7, TTTY14,
TUBB3, TYMS, UBA6, UCHL5, UNC93A, USP15, USP47, UTY, VBP1, VDAC3, VIPAS39, WDR18, WDR3, WDR76, WRN, XPO4, YEATS4, YES1, ZBTB3, ZCCHC14, ZDHHC24, ZNF280A, ZNF613, ZNF639, ZWINT
